diflorasone-2798
Homo sapiens, Harmonizome dataset CMAP Signatures of Differentially Expressed Genes for Small Molecules

Set type: small molecule perturbation
Association: gene-small molecule associations by differential expression of gene following small molecule perturbation
Measurement: gene expression by microarray

Increased expression (99):
- FSCN3 (fascin actin-bundling protein 3)
- CAMSAP1 (calmodulin regulated spectrin associated protein 1)
- MC2R (melanocortin 2 receptor)
- ZNF771 (zinc finger protein 771)
- MAP4K2 (mitogen-activated protein kinase kinase kinase kinase 2)
- RASA3 (RAS p21 protein activator 3)
- RETREG2 (reticulophagy regulator family member 2)
- GAD2 (glutamate decarboxylase 2)
- ARL4C (ARF like GTPase 4C)
- CYP3A4 (cytochrome P450 family 3 subfamily A member 4)
- USP34 (ubiquitin specific peptidase 34)
- MVP (major vault protein)
- RNLS (renalase, FAD dependent amine oxidase)
- RND1 (Rho family GTPase 1)
- CASP2 (caspase 2)
- P2RY4 (pyrimidinergic receptor P2Y4)
- FGFBP1 (fibroblast growth factor binding protein 1)
- GLS (glutaminase)
- ALCAM (activated leukocyte cell adhesion molecule)
- LAT2 (linker for activation of T cells family member 2)
- SMPD1 (sphingomyelin phosphodiesterase 1)
- FMO5 (flavin containing dimethylaniline monoxygenase 5)
- APAF1 (apoptotic peptidase activating factor 1)
- SLC2A9 (solute carrier family 2 member 9)
- IFT25 (intraflagellar transport 25)
- CGA (glycoprotein hormones, alpha polypeptide)
- PSG1 (pregnancy specific beta-1-glycoprotein 1)
- POPDC3 (popeye domain cAMP effector 3)
- HLA-DRA (major histocompatibility complex, class II, DR alpha)
- OSBPL10 (oxysterol binding protein like 10)
- NDRG2 (NDRG family member 2)
- TRAPPC9 (trafficking protein particle complex subunit 9)
- SEMA3B (semaphorin 3B)
- CRIP1 (cysteine rich protein 1)
- UPF3A (UPF3A regulator of nonsense mediated mRNA decay)
- SVEP1 (sushi, von Willebrand factor type A, EGF and pentraxin domain containing 1)
- FUT6 (fucosyltransferase 6)
- VAC14 (VAC14 component of PIKFYVE complex)
- FSCN1 (fascin actin-bundling protein 1)
- SEC14L4 (SEC14 like lipid binding 4)
- CCPG1 (cell cycle progression 1)
- ASIC3 (acid sensing ion channel subunit 3)
- GNG7 (G protein subunit gamma 7)
- MMP16 (matrix metallopeptidase 16)
- SEMA7A (semaphorin 7A (JohnMiltonHagen blood group))
- DSTYK (dual serine/threonine and tyrosine protein kinase)
- TCEAL2 (transcription elongation factor A like 2)
- WSCD1 (WSC domain sialate O sulfotransferase 1)
- ZNF236 (zinc finger protein 236)
- IRS2 (insulin receptor substrate 2)
- PPP1R9A (protein phosphatase 1 regulatory subunit 9A)
- QTMAN (queuosine-tRNA mannosyltransferase)
- MSL3 (MSL complex subunit 3)
- CLDN1 (claudin 1)
- FBN2 (fibrillin 2)
- NR6A1 (nuclear receptor subfamily 6 group A member 1)
- CAVIN1 (caveolae associated protein 1)
- TBX19 (T-box transcription factor 19)
- IFT54 (intraflagellar transport 54)
- ACRV1 (acrosomal vesicle protein 1)
- C22orf46P (chromosome 22 open reading frame 46, pseudogene)
- BTBD8 (BTB domain containing 8)
- CD34 (CD34 molecule)
- ZNF136 (zinc finger protein 136)
- PLIN2 (perilipin 2)
- CDO1 (cysteine dioxygenase type 1)
- HERC3 (HECT and RLD domain containing E3 ubiquitin protein ligase 3)
- INHBE (inhibin subunit beta E)
- ELL (elongation factor for RNA polymerase II)
- PIGR (polymeric immunoglobulin receptor)
- H4C1 (H4 clustered histone 1)
- CNR2 (cannabinoid receptor 2)
- DUSP9 (dual specificity phosphatase 9)
- KAT6A (lysine acetyltransferase 6A)
- TMEM63A (transmembrane protein 63A)
- RGS4 (regulator of G protein signaling 4)
- SIM2 (SIM bHLH transcription factor 2)
- BCL6 (BCL6 transcription repressor)
- KLHL25 (kelch like family member 25)
- ZFP36L2 (ZFP36 like 2 zinc finger CCCH-type)
- DOCK10 (dedicator of cytokinesis 10)
- POFUT1 (protein O-fucosyltransferase 1)
- ARHGDIB (Rho GDP dissociation inhibitor beta)
- COL5A2 (collagen type V alpha 2 chain)
- NOS1AP (nitric oxide synthase 1 adaptor protein)
- KCNK10 (potassium two pore domain channel subfamily K member 10)
- SBF1 (SET binding factor 1)
- KRT17 (keratin 17)
- ICA1 (islet cell autoantigen 1)
- STX2 (syntaxin 2)
- MYOZ3 (myozenin 3)
- UCN (urocortin)
- CYP2C9 (cytochrome P450 family 2 subfamily C member 9)
- CAMK2G (calcium/calmodulin dependent protein kinase II gamma)
- NFKBIB (NFKB inhibitor beta)
- ONECUT2 (one cut homeobox 2)
- RPS6KA6 (ribosomal protein S6 kinase A6)
- GABARAPL1 (GABA type A receptor associated protein like 1)
- PDK2 (pyruvate dehydrogenase kinase 2)

Decreased expression (97):
MTERF4 C5AR2 NAV2 HERC5 CEP170B CDK20 ENTREP1 GFI1 PSME3IP1 MYO19 PRSS22 DYRK4 FBRS TMLHE TGFBR3 PITPNM1 ENTPD5 C1orf159 FA2H SLC9A1 NECAB3 ZW10 MUL1 TTC4 SPINK4
LYPD1 INPP1 PLEKHA6 ELOVL2 AVEN ZBTB22 B9D2 TUBA3C LINC00597 MCOLN1 PIK3R2 IRF7 ZC3H3 ADM CHKB DNAL4 H3C2 CHST12 PIGZ CNTN1 NPTX1 ZNF862 WDR91 PPP1R3C FPGS
CRYBB2P1 ZNF571 RPGRIP1L SAYSD1 GTPBP2 PLCB3 ZNF701 SOX3 RNF121 UNC119 OLFML3 IFIT5 DHRS3 COPZ2 ZBTB48 RHPN1-AS1 NDE1 RSPH14 ZNF639 SCUBE2 C14orf93 AUH SERPINF1 MCC FAAH
IGFLR1 VIPR1 VPS50 KITLG FAM204A LZTR1 HOXC8 IGFBP6 PLEKHB1 VPS33A LZTS3 DHRS11 TRAF6 LRP5 MYO1E TMEM62 RHOBTB2 HTR1E TMEM134 IFT70A CAMK1 SLC16A10
